Organism: Homo sapiens
Source: Enrichr library LINCS L1000 Chem Pert
Set type: genes differentially expressed after treatment with a drug or compound
Resource: https://clue.io/

Up-regulated or higher (58):
- ACSL5 (acyl-CoA synthetase long chain family member 5)
- ALDH1A2 (aldehyde dehydrogenase 1 family member A2)
- ALG12 (ALG12 alpha-1,6-mannosyltransferase)
- AMDHD2 (amidohydrolase domain containing 2)
- ANK2 (ankyrin 2)
- ARHGAP26 (Rho GTPase activating protein 26)
- ARHGAP33 (Rho GTPase activating protein 33)
- ATXN10 (ataxin 10)
- AURKA (aurora kinase A)
- BCLAF1 (BCL2 associated transcription factor 1)
- BTBD7 (BTB domain containing 7)
- CA5BP1 (carbonic anhydrase 5B pseudogene 1)
- CD84 (CD84 molecule)
- CDH17 (cadherin 17)
- CDKN2A (cyclin dependent kinase inhibitor 2A)
- CERS4 (ceramide synthase 4)
- CUL9 (cullin 9)
- ERBIN (erbb2 interacting protein)
- ETS2 (ETS proto-oncogene 2, transcription factor)
- GFAP (glial fibrillary acidic protein)
- GYG2 (glycogenin 2)
- HNRNPA3 (heterogeneous nuclear ribonucleoprotein A3)
- IFI44L (interferon induced protein 44 like)
- IGSF9B (immunoglobulin superfamily member 9B)
- ITGA2B (integrin subunit alpha 2b)
- JUN (Jun proto-oncogene, AP-1 transcription factor subunit)
- KAZN (kazrin, periplakin interacting protein)
- MARS1 (methionyl-tRNA synthetase 1)
- MTCL1 (microtubule crosslinking factor 1)
- NOS2 (nitric oxide synthase 2)
- NOTCH2 (notch receptor 2)
- NPRL3 (NPR3 like, GATOR1 complex subunit)
- OSGIN1 (oxidative stress induced growth inhibitor 1)
- POLR1HASP (POLR1H antisense, pseudogene)
- PTK2B (protein tyrosine kinase 2 beta)
- RECK (reversion inducing cysteine rich protein with kazal motifs)
- RENBP (renin binding protein)
- TCP10L3 (t-complex 10 like 3 (pseudogene))
- ZNF783 (zinc finger protein 783)
- ZNF787 (zinc finger protein 787)
- ZNF79 (zinc finger protein 79)
- ZNF821 (zinc finger protein 821)
- ZNF83 (zinc finger protein 83)
- ZNF839 (zinc finger protein 839)
- ZNF84 (zinc finger protein 84)
- ZNF93 (zinc finger protein 93)
- ZNHIT1 (zinc finger HIT-type containing 1)
- ZNHIT2 (zinc finger HIT-type containing 2)
- ZNHIT3 (zinc finger HIT-type containing 3)
- ZNHIT6 (zinc finger HIT-type containing 6)
- ZNRF4 (zinc and ring finger 4)
- ZP2 (zona pellucida glycoprotein 2)
- ZPBP (zona pellucida binding protein)
- ZRSR2 (zinc finger CCCH-type, RNA binding motif and serine/arginine rich 2)
- ZSCAN12 (zinc finger and SCAN domain containing 12)
- ZSCAN16 (zinc finger and SCAN domain containing 16)
- ZYX (zyxin)
- ZZEF1 (zinc finger ZZ-type and EF-hand domain containing 1)

Down-regulated or lower (48):
- AMPD3 (adenosine monophosphate deaminase 3)
- ARHGEF2 (Rho/Rac guanine nucleotide exchange factor 2)
- ARIH2 (ariadne RBR E3 ubiquitin protein ligase 2)
- ARPC2 (actin related protein 2/3 complex subunit 2)
- ARSD (arylsulfatase D)
- ASB4 (ankyrin repeat and SOCS box containing 4)
- BGN (biglycan)
- BTG3 (BTG anti-proliferation factor 3)
- C3 (complement C3)
- CAPZA2 (capping actin protein of muscle Z-line subunit alpha 2)
- CASC3 (CASC3 exon junction complex subunit)
- CCL5 (C-C motif chemokine ligand 5)
- CCNB2 (cyclin B2)
- CD44 (CD44 molecule (IN blood group))
- CHST3 (carbohydrate sulfotransferase 3)
- CMKLR1 (chemerin chemokine-like receptor 1)
- CRIM1 (cysteine rich transmembrane BMP regulator 1)
- DLGAP4 (DLG associated protein 4)
- DNAI2 (dynein axonemal intermediate chain 2)
- DPF2 (double PHD fingers 2)
- DSG2 (desmoglein 2)
- DUT (deoxyuridine triphosphatase)
- EPHA3 (EPH receptor A3)
- ESRRA (estrogen related receptor alpha)
- FGA (fibrinogen alpha chain)
- FN1 (fibronectin 1)
- FSD1 (fibronectin type III and SPRY domain containing 1)
- GATA3 (GATA binding protein 3)
- HAUS7 (HAUS augmin like complex subunit 7)
- ISYNA1 (inositol-3-phosphate synthase 1)
- LDHC (lactate dehydrogenase C)
- LOC100508797
- MYCBP2 (MYC binding protein 2)
- NFIL3 (nuclear factor, interleukin 3 regulated)
- NMT1 (N-myristoyltransferase 1)
- NSUN5 (NOP2/Sun RNA methyltransferase 5)
- NUBP2 (NUBP iron-sulfur cluster assembly factor 2, cytosolic)
- PPP1CC (protein phosphatase 1 catalytic subunit gamma)
- PPP2R5D (protein phosphatase 2 regulatory subunit B'delta)
- RAB27A (RAB27A, member RAS oncogene family)
- RFC2 (replication factor C subunit 2)
- SLC19A4P (solute carrier family 19 member 4, pseudogene)
- SPEN (spen family transcriptional repressor)
- TFDP1 (transcription factor Dp-1)
- TRIB1 (tribbles pseudokinase 1)
- TSPAN3 (tetraspanin 3)
- USP7 (ubiquitin specific peptidase 7)
- ZNF79 (zinc finger protein 79)

Gene list: CPC010 MCF7 6H-BRD-K92107474-10.0
